# CPC017 ASC 24H-jak3 inhibitor vi-10.0

Organism: Homo sapiens
Source: Enrichr library LINCS L1000 Chem Pert
Set type: genes differentially expressed after treatment with a drug or compound
Resource: https://clue.io/

Up-regulated or higher (55):
- ABHD2 (abhydrolase domain containing 2, acylglycerol lipase)
- ACTB (actin beta)
- ALPG (alkaline phosphatase, germ cell)
- ARFGAP1 (ARF GTPase activating protein 1)
- ASB4 (ankyrin repeat and SOCS box containing 4)
- ASPN (asporin)
- C2CD2 (C2 calcium dependent domain containing 2)
- C6orf62 (chromosome 6 open reading frame 62)
- CACNA1I (calcium voltage-gated channel subunit alpha1 I)
- CCND2 (cyclin D2)
- CD4 (CD4 molecule)
- CES3 (carboxylesterase 3)
- CHIC2 (cysteine rich hydrophobic domain 2)
- DLGAP2 (DLG associated protein 2)
- DUSP3 (dual specificity phosphatase 3)
- EXT1 (exostosin glycosyltransferase 1)
- F3 (coagulation factor III, tissue factor)
- FBLN2 (fibulin 2)
- FOXC2 (forkhead box C2)
- FXYD3 (FXYD domain containing ion transport regulator 3)
- GABRG2 (gamma-aminobutyric acid type A receptor subunit gamma2)
- GOSR1 (golgi SNAP receptor complex member 1)
- H2BC8 (H2B clustered histone 8)
- HOMER2 (homer scaffold protein 2)
- HUNK (hormonally up-regulated Neu-associated kinase)
- IFT81 (intraflagellar transport 81)
- IGHA1 (immunoglobulin heavy constant alpha 1)
- IPO7 (importin 7)
- ITIH3 (inter-alpha-trypsin inhibitor heavy chain 3)
- KCNK5 (potassium two pore domain channel subfamily K member 5)
- KERA (keratocan)
- KLHL26 (kelch like family member 26)
- LAGE3 (L antigen family member 3)
- LSR (lipolysis stimulated lipoprotein receptor)
- MOG (myelin oligodendrocyte glycoprotein)
- MYL9 (myosin light chain 9)
- NOP14-AS1 (NOP14 antisense RNA 1)
- NR2F6 (nuclear receptor subfamily 2 group F member 6)
- NR3C1 (nuclear receptor subfamily 3 group C member 1)
- NRXN3 (neurexin 3)
- ODR4 (odr-4 GPCR localization factor homolog)
- P2RY13 (purinergic receptor P2Y13)
- P4HA2 (prolyl 4-hydroxylase subunit alpha 2)
- PLEKHH3 (pleckstrin homology, MyTH4 and FERM domain containing H3)
- RAD50 (RAD50 double strand break repair protein)
- RAP1GDS1 (Rap1 GTPase-GDP dissociation stimulator 1)
- RB1 (RB transcriptional corepressor 1)
- TAF1A (TATA-box binding protein associated factor, RNA polymerase I subunit A)
- WWC2 (WW and C2 domain containing 2)
- YRDC (yrdC N6-threonylcarbamoyltransferase domain containing)
- ZKSCAN5 (zinc finger with KRAB and SCAN domains 5)
- ZNF148 (zinc finger protein 148)
- ZNF821 (zinc finger protein 821)
- ZNF83 (zinc finger protein 83)
- ZNF862 (zinc finger protein 862)

Down-regulated or lower (43):
- ABCF2 (ATP binding cassette subfamily F member 2)
- ACSBG1 (acyl-CoA synthetase bubblegum family member 1)
- ACVR1 (activin A receptor type 1)
- ADAMTS2 (ADAM metallopeptidase with thrombospondin type 1 motif 2)
- ADCY2 (adenylate cyclase 2)
- AKT1 (AKT serine/threonine kinase 1)
- AMDHD2 (amidohydrolase domain containing 2)
- APOC4 (apolipoprotein C4)
- ARL6IP4 (ARF like GTPase 6 interacting protein 4)
- ASGR2 (asialoglycoprotein receptor 2)
- ASPH (aspartate beta-hydroxylase)
- BLCAP (BLCAP apoptosis inducing factor)
- BRCA2 (BRCA2 DNA repair associated)
- CAPN10 (calpain 10)
- CCL5 (C-C motif chemokine ligand 5)
- CCR9 (C-C motif chemokine receptor 9)
- CDKN2D (cyclin dependent kinase inhibitor 2D)
- CHD5 (chromodomain helicase DNA binding protein 5)
- CLDN7 (claudin 7)
- CPNE6 (copine 6)
- CYP2A7 (cytochrome P450 family 2 subfamily A member 7)
- DLEC1 (DLEC1 cilia and flagella associated protein)
- EHMT1 (euchromatic histone lysine methyltransferase 1)
- FAM149B1 (family with sequence similarity 149 member B1)
- FTSJ1 (FtsJ RNA 2'-O-methyltransferase 1)
- GFAP (glial fibrillary acidic protein)
- GGA2 (golgi associated, gamma adaptin ear containing, ARF binding protein 2)
- GTSE1 (G2 and S-phase expressed 1)
- GYG2 (glycogenin 2)
- H3C11 (H3 clustered histone 11)
- HADHB (hydroxyacyl-CoA dehydrogenase trifunctional multienzyme complex subunit beta)
- HCG4 (HLA complex group 4)
- IGFBP1 (insulin like growth factor binding protein 1)
- ILK (integrin linked kinase)
- KDSR (3-ketodihydrosphingosine reductase)
- LINC00574 (long independently transcribed non-coding RNA 574)
- PRKAR1A (protein kinase cAMP-dependent type I regulatory subunit alpha)
- SH3BP5 (SH3 domain binding protein 5)
- SLC5A6 (solute carrier family 5 member 6)
- TARBP1 (tRNA guanosine 2 -O-methyltransferase TARBP1)
- TDRD3 (tudor domain containing 3)
- TMCO1 (transmembrane and coiled-coil domains 1)
- UTP25 (UTP25 small subunit processome component)
